# Amantadine

Organism: Homo sapiens
Source: Enrichr library LINCS L1000 Chem Pert Consensus Sigs
Set type: genes differentially expressed after treatment with a drug or compound
Resource: https://maayanlab.cloud/sigcom-lincs/#/Download

Up-regulated or higher (246):
GTPBP8 SOCS2 IGF2BP3 SLC16A1 COL5A2 FOLR1 ODC1 CASD1 CPE RGCC MSH6 MRPL15 NRP1 MRPL35 GTF2H5 ARHGAP29 COG7 RANBP1 JCHAIN AURKB NAV2 IFRD2 CCN2 KDELR3 TMPO
LGR4 CD14 STAP2 RRAS2 BST2 HLA-DPA1 NID1 LTF RRM1 LOX POU2AF1 DNAJC9 NCAPD2 CX3CR1 PSIP1 MCM10 EPS8 NREP PAFAH1B1 PDGFC LPAR6 GJA1 GIMAP4 RTN2 RNH1
ADGRG6 CHST2 CDC42 BUB1 PEG10 ZEB1 ITIH2 DNAJB6 HLA-DQA1 NDFIP1 PPP1R3C SMAD1 NVL DPYD UBE2C ARHGDIB ALDH1A2 HAT1 THBS2 GPER1 EFNA1 KLK3 XPO1 TMEM223 AHR
ROBO1 GOLPH3 NELL2 GABRP ANXA1 FNBP1L UBE2E3 AFP ACVR1 SORBS2 SMARCA1 EDN1 HBD CEP55 FGA NR2F1 PER3 SCGB2A1 PGAM1 HLA-DPB1 COL1A2 ANGPT1 CAVIN2 COL3A1 SEMA4C
PYCARD SNRPG OIP5 NEFH ARHGEF3 EFEMP1 TTK CCNB2 AMIGO2 SCUBE2 EMP1 BET1 SERPINA3 IFITM3 MRPS16 SPARC WNT5B ASPM FMO5 G3BP1 FGB WASHC4 TUBB2A SIRT3 COBLL1
TRIB3 HBB RCBTB2 CCNA1 ARHGAP17 CD93 POLE2 TFPI2 CHMP6 CNPY2 CXCL2 GDPD3 CADM1 GRWD1 GREM2 MATN2 MYO5C ID4 CRABP2 PLK2 CALD1 GINS1 RARRES2 UNG ADGRL2
MDFIC FKBP1B FZD6 CFB SNCA SCGB1D2 RAN RDX CYREN KRT15 PEG3 TOP2A AKR1C1 DLGAP5 HERPUD1 CUL1 SRSF1 HPGD CHTOP EPAS1 NDC80 TXNDC9 GNG11 SERPINB2 PYCR1
HOXB2 MALL FAM171A1 GPC3 COL6A3 THBS1 HMGN2 CKS1B GULP1 TF TRMT5 FCER1A INHBB KLK2 TMEM204 MSH2 CD200 KRT7 SPDL1 POSTN ESR1 KIF11 DNM1L GNAI1 CYBRD1
POP5 ORC1 TMEM158 TFAP2C ZFP36L1 RHBDF1 TIMP3 NEDD4L HLA-DRB1 FGG PRKCH CCNA2 SEPHS1 SLC5A6 PPP3CB DLC1 COL15A1 LUM MTUS1 FST PHACTR2 CYP4B1 RGS10 CD74 DPP4
IFITM2 MSMB ID1 GIMAP6 PLEKHM1 CYP24A1 SPP1 MPZL2 MEIS2 PON3 CNN3 UGP2 PLCB1 HACD1 CLDN8 PLCXD1 IL32 PALMD PDGFD NMI MRPS28

Down-regulated or lower (246):
FABP4, OLIG2, MGAT4A, AGR2, CXCL14, GRB7, SEL1L3, PTGS2, TMT1A, CST1, CERS6, DPEP1, SLC25A14, TCN1, CA12, PUF60, SLC20A1, GRN, RARRES1, ATF3, TNNT1, TSPAN8, RBP1, HAUS3, SORD,
BIRC3, VNN1, ABAT, SLC17A7, RABGGTB, KCNK1, TSPO, GADD45A, ASMTL, MFSD12, CDKN1A, HMG20B, S100P, ANKS1A, SQSTM1, PFKL, JMJD6, PRSS3, ALOX5, CYBA, ZNF711, OSER1, SELENOP, COMT, NPL,
PPP1R2, CHN2, CLIP2, DNAJA3, MAP1LC3B, FOXF1, SCG5, SDCBP, SYNJ1, ADAM28, REG3A, GSDMB, CTSC, SLC7A7, SLC3A1, IL17RB, CRISP3, MAGEA6, FGFR3, F3, DMBT1, PTPRD, PNMA2, SAT1, SKAP2,
ABCG1, GDF15, CEACAM6, NRN1, SLC39A8, FEZ1, RAB29, FPR1, SPINT2, MMP1, PFKM, TCN2, LEFTY1, TPSAB1, FLT3, ABCC5, RAB11FIP1, DDIT4, FCGR3B, NOTCH2NLA, AREG, CRELD2, SLC46A3, BEX1, TESMIN,
PTPRN2, B4GALT4, USH1C, SERPINB5, GM2A, CDH17, S100A8, ACKR1, IFI6, QPRT, ACOT7, PCSK1, KCNJ15, MCOLN1, MS4A1, LAMP5, PDZK1, EGR1, CD163, SNAP25, SCAF4, MYB, KRT20, CD72, LY75,
TNFAIP6, LPAR2, DENND3, GAB2, HSPB8, MICAL1, RAMP1, NPC2, PCSK5, HSD11B1, DYNLT3, GPM6A, DEFA6, DEFA5, TPD52, IDS, MAP2K5, ASS1, DUSP3, MXI1, RELB, CH25H, CPVL, TAX1BP1, EPB41L3,
REG1B, MAP7, ATP13A1, LAP3, TCEAL2, TRAPPC6A, REG1A, TPBG, HMOX1, NUP58, SDC3, TENT5C, MGAM, SERPINB1, GLUL, GSTM3, GDI1, LGALS4, GALC, CCL18, PARP8, TOB1, GATA6, ME1, MT1X,
ADO, EIF1AY, CAMK2N1, RUNX3, LBP, MAST2, TFF3, RIPK2, ALCAM, PFKFB3, FTH1, ARMCX3, CALML4, AMACR, CD81, CFDP1, LIPG, NNMT, TOX3, EPHB2, TOMM20, GREM1, ARHGEF40, WWOX, E2F2,
ATP6AP1, C2CD2, FEM1C, ADD3, SLC12A2, GPR137B, QDPR, UBE2S, ETS2, ANO1, TMEM100, PDE1A, MAOA, RBPJ, RASSF2, BMP7, AOC1, RAB11FIP2, ACSL1, NTRK2, DMTF1, PDK3, ERAP2, RBM34, CLU,
ENOPH1, DSG3, AQP1, TXNIP, SPRR1B, SLC22A5, ATP6V1H, NAMPT, MTCH1, DST, FGFR4, FNDC3B, GRINA, SLC75A1, MAGEA3, SOCS1, HILPDA, MMP3, KIAA0930, S100A9, COQ8A
